LJP005 SKBR3 3H-PD-0325901-10
Homo sapiens, Enrichr library LINCS L1000 Chem Pert

Set type: genes differentially expressed after treatment with a drug or compound
Resource: https://clue.io/

Up-regulated or higher (24):
- A2M (alpha-2-macroglobulin)
- ADCY9 (adenylate cyclase 9)
- AGT (angiotensinogen)
- CAST (calpastatin)
- CD99 (CD99 molecule (Xg blood group))
- CDH2 (cadherin 2)
- CNDP2 (carnosine dipeptidase 2)
- CPB1 (carboxypeptidase B1)
- DNAJA3 (DnaJ heat shock protein family (Hsp40) member A3)
- F13A1 (coagulation factor XIII A chain)
- FADS2 (fatty acid desaturase 2)
- FOXC1 (forkhead box C1)
- GPATCH8 (G-patch domain containing 8)
- NOTCH2 (notch receptor 2)
- NPEPL1 (aminopeptidase like 1)
- NR3C1 (nuclear receptor subfamily 3 group C member 1)
- RAB11FIP2 (RAB11 family interacting protein 2)
- RAB2A (RAB2A, member RAS oncogene family)
- RHOBTB3 (Rho related BTB domain containing 3)
- SERPINB3 (serpin family B member 3)
- SERPINB4 (serpin family B member 4)
- SLC47A1 (solute carrier family 47 member 1)
- STC1 (stanniocalcin 1)
- TMEM45A (transmembrane protein 45A)

Down-regulated or lower (55):
- ACTG2 (actin gamma 2, smooth muscle)
- ADAMTS5 (ADAM metallopeptidase with thrombospondin type 1 motif 5)
- AREG (amphiregulin)
- ASPN (asporin)
- ATP8A1 (ATPase phospholipid transporting 8A1)
- BHLHE41 (basic helix-loop-helix family member e41)
- BIRC3 (baculoviral IAP repeat containing 3)
- CCR7 (C-C motif chemokine receptor 7)
- CD48 (CD48 molecule)
- CD52 (CD52 molecule)
- CD55 (CD55 molecule (Cromer blood group))
- CDH11 (cadherin 11)
- CEACAM1 (CEA cell adhesion molecule 1)
- CHI3L1 (chitinase 3 like 1)
- CHI3L2 (chitinase 3 like 2)
- CHRDL1 (chordin like 1)
- CSF2RB (colony stimulating factor 2 receptor subunit beta)
- CXCR4 (C-X-C motif chemokine receptor 4)
- CYP1B1 (cytochrome P450 family 1 subfamily B member 1)
- DSG2 (desmoglein 2)
- DUSP4 (dual specificity phosphatase 4)
- EFNB2 (ephrin B2)
- EMP1 (epithelial membrane protein 1)
- ENPP1 (ectonucleotide pyrophosphatase/phosphodiesterase 1)
- ENPP2 (ectonucleotide pyrophosphatase/phosphodiesterase 2)
- EVI2A (ecotropic viral integration site 2A)
- H2BC8 (H2B clustered histone 8)
- HNMT (histamine N-methyltransferase)
- IER3 (immediate early response 3)
- IGKC (immunoglobulin kappa constant)
- IGKV4-1 (immunoglobulin kappa variable 4-1)
- IL7R (interleukin 7 receptor)
- KCNN4 (potassium calcium-activated channel subfamily N member 4)
- KRT23 (keratin 23)
- LCK (LCK proto-oncogene, Src family tyrosine kinase)
- LIMCH1 (LIM and calponin homology domains 1)
- LTF (lactotransferrin)
- MAFF (MAF bZIP transcription factor F)
- MGP (matrix Gla protein)
- MYLK (myosin light chain kinase)
- PDE4B (phosphodiesterase 4B)
- PLA2G2A (phospholipase A2 group IIA)
- RGS1 (regulator of G protein signaling 1)
- RNASE1 (ribonuclease A family member 1, pancreatic)
- RUNX3 (RUNX family transcription factor 3)
- SAMSN1 (SAM domain, SH3 domain and nuclear localization signals 1)
- SELENOW (selenoprotein W)
- SFRP4 (secreted frizzled related protein 4)
- SLC5A6 (solute carrier family 5 member 6)
- SNAP25 (synaptosome associated protein 25)
- SOX9 (SRY-box transcription factor 9)
- TRBC1 (T cell receptor beta constant 1)
- TRIM2 (tripartite motif containing 2)
- UCHL1 (ubiquitin C-terminal hydrolase L1)
- ZBTB18 (zinc finger and BTB domain containing 18)
